Gene set: AD-24-KU93_0.1uM
Species: Homo sapiens
Database: Harmonizome dataset NIBR DRUG-seq U2OS MoA Box Gene Expression Profiles
Description: Dose=0.1uM, (6,7-dimethoxy-3,4-dihydroisoquinolin-2(1H)-yl){2-[(4-methoxyphenyl)amino]-1,3-thiazol-4-yl}methanone (Novartis, 1096807)
Link: https://pubchem.ncbi.nlm.nih.gov/compound/1096807
Set type: drug perturbation
Association: gene-drug perturbation associations by differential expression of gene following drug perturbation
Measurement: gene expression by RNA-seq

Increased expression (10):
PDIA4, APRT, RPS18, VKORC1, RAMP3, NOP53, SLC12A7, SH3BGRL3, FKBP1A, MRPL13

Decreased expression (7):
- JPT1 (Jupiter microtubule associated homolog 1)
- COX4I1 (cytochrome c oxidase subunit 4I1)
- RPS7 (ribosomal protein S7)
- RSL1D1 (ribosomal L1 domain containing 1)
- ZNF133 (zinc finger protein 133)
- CC2D2A (coiled-coil and C2 domain containing 2A)
- RPL19 (ribosomal protein L19)
